# CPC018 ASC 24H-ouabain-10.0

Organism: Homo sapiens
Source: Enrichr library LINCS L1000 Chem Pert
Set type: genes differentially expressed after treatment with a drug or compound
Resource: https://clue.io/

Up-regulated or higher (84):
STUB1, PRNP, DNAAF2, OXSR1, CDK4, NPHS1, SERPINA6, FGA, CCDC6, MVP, RAD50, BEX4, NUSAP1, CA5BP1, MYL9, MBNL1, MSX1, ARHGAP28, HEMK1, ATP2A3, DDX4, KERA, ITGB6, MPIG6B, CCND1,
CCND2, HAVCR1, CYP2R1, CFH, GSTM1, HTR2C, ARID4B, GPR22, CDKN2A, CCDC59, KLHL26, KIF25, EDA, TFDP1, LAGE3, ITGA6, PPP6R1, FXYD7, DUSP3, ELF5, CD8B, KLF9, HTR3A, L1CAM, TAF1A,
H2BC4, LIMCH1, TGM1, NPM1, SMC1A, ITGB5, RBMS1, ADRA1A, DTNA, ITCH, NALF2, ANGPTL2, ALDH3A2, PNKP, AGFG1, ATXN10, KLF3-AS1, ZSCAN12, ZNF93, IL16, PNP, HDGFL3, EYA1, CLTB, TMEM97,
P4HTM, A4GALT, ARL6IP4, DPM2, CEP104, HS6ST1, PTGES, ASXL2, EIF2B3

Down-regulated or lower (119):
FLJ11292 TOP2A PRLH NTRK2 ELAVL4 JMJD7 AAGAB CD52 EEF1D BMP7 ATP7A OXSM EML3 BRD4 RRP8 PAK4 NPRL3 NT5C CCL5 LRP10 ARHGAP22 AP3S2 DBP NUP133 HESX1
DSG2 FYN C14orf93 TRIM2 GHR MVB12B CRYGB TMEM258 EIF3M IFRD2 ASGR1 BRCA2 NRSN2 HBS1L EMP1 THAP11 DCC CORO1A PACSIN3 ANK2 GLOD4 IL17RC ASAH1 CCL18 CASP2
AP3D1 PMM2 ATRAID FASTKD2 ASGR2 KYAT3 CHL1 RNF34 GRN CLEC4M EPRS1 APOD FANCA PLS1 CSTF1 SNCA C19orf53 ACKR1 H2BC8 POLG2 ALOX5AP CYP2W1 CASQ2 CR2 DNAJC22
CRYGA CLDN18 SRC CCDC144A ADH5 ADI1 EHMT1 EPS8L2 HMOX2 AKAP6 EVA1B NRTN CACYBP CYP1A1 STXBP2 CYLD CALM1 INVS CREB1 BLOC1S1 ASAP3 CENPC ALAS1 ZDHHC6 HNRNPD
GJA4 TATDN2 CACNB1 SPP1 GJB5 EPS15L1 LINC00574 EIF1 NMRK1 DENR BCR ASF1A PECR FIS1 TADA3 RECK APOC4 KIT DPF2
